AB-21-MV93_0.01uM
Homo sapiens, Harmonizome dataset NIBR DRUG-seq U2OS MoA Box Gene Expression Profiles

Dose=0.01uM, Dinoprostone targeting PTGER1, PTGER2, PTGER3, PTGER4 (Novartis, 5280360)

Link: https://pubchem.ncbi.nlm.nih.gov/compound/5280360
Set type: drug perturbation
Association: gene-drug perturbation associations by differential expression of gene following drug perturbation
Measurement: gene expression by RNA-seq

Increased expression (140):
- FAU (FAU ubiquitin like and ribosomal protein S30 fusion)
- RPLP1 (ribosomal protein lateral stalk subunit P1)
- RPL35 (ribosomal protein L35)
- UQCR10 (ubiquinol-cytochrome c reductase, complex III subunit X)
- UQCRQ (ubiquinol-cytochrome c reductase complex III subunit VII)
- RPLP2 (ribosomal protein lateral stalk subunit P2)
- COX5B (cytochrome c oxidase subunit 5B)
- POLR2L (RNA polymerase II, I and III subunit L)
- RPS10 (ribosomal protein S10)
- NDUFA11 (NADH:ubiquinone oxidoreductase subunit A11)
- RPL41 (ribosomal protein L41)
- UBA52 (ubiquitin A-52 residue ribosomal protein fusion product 1)
- LGALS1 (galectin 1)
- S100A9 (S100 calcium binding protein A9)
- RPS21 (ribosomal protein S21)
- RPL38 (ribosomal protein L38)
- RPS19 (ribosomal protein S19)
- ROMO1 (reactive oxygen species modulator 1)
- RPL28 (ribosomal protein L28)
- COX6B1 (cytochrome c oxidase subunit 6B1)
- S100A6 (S100 calcium binding protein A6)
- RPS27 (ribosomal protein S27)
- TMSB10 (thymosin beta 10)
- RBX1 (ring-box 1)
- COX7A2 (cytochrome c oxidase subunit 7A2)
- RPL19 (ribosomal protein L19)
- S100A2 (S100 calcium binding protein A2)
- SNRPD2 (small nuclear ribonucleoprotein D2 polypeptide)
- TIMM10 (translocase of inner mitochondrial membrane 10)
- RPL36 (ribosomal protein L36)
- NAA38 (N-alpha-acetyltransferase 38, NatC auxiliary subunit)
- RPS17 (ribosomal protein S17)
- NDUFB11 (NADH:ubiquinone oxidoreductase subunit B11)
- DDTL (D-dopachrome tautomerase like)
- RPL37 (ribosomal protein L37)
- TMEM256 (transmembrane protein 256)
- GSTP1 (glutathione S-transferase pi 1)
- SSR4 (signal sequence receptor subunit 4)
- UQCR11 (ubiquinol-cytochrome c reductase, complex III subunit XI)
- NDUFB6 (NADH:ubiquinone oxidoreductase subunit B6)
- C19orf33 (chromosome 19 open reading frame 33)
- RPS27A (ribosomal protein S27a)
- UQCC2 (ubiquinol-cytochrome c reductase complex assembly factor 2)
- COX6A1 (cytochrome c oxidase subunit 6A1)
- TMEM258 (transmembrane protein 258)
- PHPT1 (phosphohistidine phosphatase 1)
- RPL18A (ribosomal protein L18a)
- MRPL52 (mitochondrial ribosomal protein L52)
- RPS23 (ribosomal protein S23)
- NDUFB9 (NADH:ubiquinone oxidoreductase subunit B9)
- MT1E (metallothionein 1E)
- RPS9 (ribosomal protein S9)
- ATP5MF (ATP synthase membrane subunit f)
- CHCHD2 (coiled-coil-helix-coiled-coil-helix domain containing 2)
- UBC (ubiquitin C)
- RPS18 (ribosomal protein S18)
- CHURC1-FNTB (CHURC1-FNTB readthrough)
- MYL12B (myosin light chain 12B)
- RPL26 (ribosomal protein L26)
- RPS29 (ribosomal protein S29)
- PFDN5 (prefoldin subunit 5)
- ELOB (elongin B)
- POLR2G (RNA polymerase II subunit G)
- RSL24D1 (ribosomal L24 domain containing 1)
- NME1-NME2 (NME1-NME2 readthrough)
- RPL13A (ribosomal protein L13a)
- NDUFB7 (NADH:ubiquinone oxidoreductase subunit B7)
- RPS5 (ribosomal protein S5)
- GSTO1 (glutathione S-transferase omega 1)
- RPL12 (ribosomal protein L12)
- LAGE3 (L antigen family member 3)
- TALDO1 (transaldolase 1)
- PSMB6 (proteasome 20S subunit beta 6)
- RPS13 (ribosomal protein S13)
- C5orf46 (chromosome 5 open reading frame 46)
- MRPL51 (mitochondrial ribosomal protein L51)
- RPL27 (ribosomal protein L27)
- C12orf57 (chromosome 12 open reading frame 57)
- COX8A (cytochrome c oxidase subunit 8A)
- COXFA4 (cytochrome c oxidase associated subunit FA4)
- RPL34 (ribosomal protein L34)
- CCNB1 (cyclin B1)
- SNRPD3 (small nuclear ribonucleoprotein D3 polypeptide)
- RPS16 (ribosomal protein S16)
- LAMTOR4 (late endosomal/lysosomal adaptor, MAPK and MTOR activator 4)
- MRPL41 (mitochondrial ribosomal protein L41)
- RPSA (ribosomal protein SA)
- RPLP0 (ribosomal protein lateral stalk subunit P0)
- PRDX4 (peroxiredoxin 4)
- UXT (ubiquitously expressed prefoldin like chaperone)
- IFI27L2 (interferon alpha inducible protein 27 like 2)
- PSMB3 (proteasome 20S subunit beta 3)
- RPS15 (ribosomal protein S15)
- MRPL13 (mitochondrial ribosomal protein L13)
- NDUFA3 (NADH:ubiquinone oxidoreductase subunit A3)
- PSMB7 (proteasome 20S subunit beta 7)
- BRIX1 (biogenesis of ribosomes BRX1)
- NDUFS7 (NADH:ubiquinone oxidoreductase core subunit S7)
- DYNLL1 (dynein light chain LC8-type 1)
- NDUFC2 (NADH:ubiquinone oxidoreductase subunit C2)
- ZNHIT1 (zinc finger HIT-type containing 1)
- ATP5PO (ATP synthase peripheral stalk subunit OSCP)
- UBL5 (ubiquitin like 5)
- ATP5MG (ATP synthase membrane subunit g)
- RPL22 (ribosomal protein L22)
- RPS3 (ribosomal protein S3)
- RPL37A (ribosomal protein L37a)
- PSMA3 (proteasome 20S subunit alpha 3)
- RPL39 (ribosomal protein L39)
- BLVRB (biliverdin reductase B)
- ZNRD2 (zinc ribbon domain containing 2)
- RPS7 (ribosomal protein S7)
- RPS11 (ribosomal protein S11)
- BOLA2B (bolA family member 2B)
- RPL27A (ribosomal protein L27a)
- UFD1 (ubiquitin recognition factor in ER associated degradation 1)
- POLR2I (RNA polymerase II subunit I)
- GSTM3 (glutathione S-transferase mu 3)
- PTTG1 (PTTG1 regulator of sister chromatid separation, securin)
- TRAPPC2L (trafficking protein particle complex subunit 2L)
- PCNA (proliferating cell nuclear antigen)
- GGT1 (gamma-glutamyltransferase 1)
- RPS15A (ribosomal protein S15a)
- ATOX1 (antioxidant 1 copper chaperone)
- RPS24 (ribosomal protein S24)
- RPS3A (ribosomal protein S3A)
- RPL9 (ribosomal protein L9)
- POLR2F (RNA polymerase II, I and III subunit F)
- NUDT5 (nudix hydrolase 5)
- PAGE2B (PAGE family member 2B)
- RPL18 (ribosomal protein L18)
- RPL35A (ribosomal protein L35a)
- TOMM5 (translocase of outer mitochondrial membrane 5)
- NDUFB2 (NADH:ubiquinone oxidoreductase subunit B2)
- NDUFA2 (NADH:ubiquinone oxidoreductase subunit A2)
- NQO1 (NAD(P)H quinone dehydrogenase 1)
- OST4 (oligosaccharyltransferase complex subunit 4, non-catalytic)
- PSMB1 (proteasome 20S subunit beta 1)
- IFITM3 (interferon induced transmembrane protein 3)
- SIVA1 (SIVA1 apoptosis inducing factor)

Decreased expression (47):
NFKBIA, LRRC37B, ATP6V0C, PPM1G, PKM, TLN1, MCM3, PMEPA1, SERPINE1, HNRNPAB, TARDBP, ADD1, PHGDH, DAND5, ARF1, ALDH9A1, SAV1, DNAJC11, VPS72, UBAP2, FSCN1, MRPS2, CKAP4, NONO, DNAJC5,
ACTN1, MYL6, HNRNPA2B1, HCFC1, DYNC1H1, MAPRE2, STIP1, SHISA4, FLII, KPNB1, DDX54, PPP2R1A, GALNT2, NABP1, S1PR3, ESYT1, AACS, RAB7A, TNFRSF1A, FARSA, KRT81, RBPJ
